# Stranded Paired End Kdm4A GSE129733 1

Organism: Mus musculus
Source: Enrichr library RNAseq Automatic GEO Signatures Mouse
Set type: genes differentially expressed between conditions of a GEO RNA-seq study

Up-regulated or higher (250):
Serf1 A2m Camk4 Cadps2 Trim6 Mpv17l Rbl2 Comt Dennd2c 9130230L23Rik Nrbp2 Tmeff2 Gtf2h2 Hat1 Kpna2 Tm2d1 4930447C04Rik Pik3r5 Gcnt1 Pyroxd1 Paox Zfp105 Tfam Lzts1 Zfp146
Mef2a Tmem106b Zan Trim5 Rap1gds1 Mier1 Ly75 Ssh2 Cyb5a Atg3 Fbxo22 Phf8 Bpnt1 Gramd1c Trpc1 Ppl Stx19 Cfap70 Hc Scn8a Fat3 Cdc42ep3 Flrt3 Ncoa1 Hmga2
Ppef1 Tmem161b Gstm6 Cdh2 Atrx Niban1 Hook3 Ptprt Slc37a2 Nyap2 Mlf1 Trim56 Gm13034 Msn Ak9 Kmt2e Enpp1 Osgin2 H2-T7 Gm29013 Eif2ak2 Septin3 Ddx3y Ppme1 Top2b
Gm21874 Nagk Bub1 Pus10 Nlrp14 Arl4c Cplane1 Cxcr2 P2rx7 Arhgef33 Ucp1 Tmem82 Gm15109 Tex9 Dph6 Msi1 Cd200r2 Aftph Stau2 Mycl Cybb Pofut1 Guca1b Elp1 Lmod3
Slc5a8 Fam171b Psma5 Zfp963 Nbeal1 Cct2 Csgalnact2 H3f3a Csmd3 Acad9 Notch1 1700008O03Rik A130010J15Rik Tpm4 Zfp24 Zfp326 Celf1 Erbb3 Arhgef9 Vps25 Fbn2 Stard5 B3gat2 Nusap1 Eef1akmt3
Plcxd2 Tshz1 Trio Qtrt2 Proser1 Foxp2 Dennd5b Il10rb Skil Smap1 Slc38a9 Sesn3 Otulinl Zkscan4 Topaz1 Ccnjl Dld Rida Chrnb1 Kcnj10 Exosc9 Asb17 Pcdhga9 Treml6 Xlr5a
P2rx2 Pigw H3f4 Fam110b Dera Heca Gm3194 Ccdc138 Snf8 Bend4 Havcr2 Gm15645 Larp4b Zfp26 Dpp8 Fbln5 Aldh1a2 Eif4ebp1 Amy1 Lrif1 Sub1 Csnk2a1-ps3 Topbp1 C1ql3 Arhgap32
Ywhab Cenpq Stk31 Ccdc157 Prkar1a Map3k9 4933427D14Rik Zfp383 Snx30 Zfp445 Tex15 Ptpn13 Tmem167 Orc4 Ptger3 Cyp26a1 Drd1 Tubgcp5 Atp6v1g1 Uri1 Rap2c Nck1 Nemf Arhgef40 Atp6v1a
Iws1 Yod1 Uchl5 Zhx1 Kpna2rt Trim30b Vim Tefm Zfp59 Pcdhga11 Wdr36 Abcc2 Stc1 Hfm1 Per3 Pirb Zfp455 Hoxd13 Efcab7 Nek4 Arl6ip1 Ift74 Fam217a Haus8 Sirt2
Kat6b Chd2 Apip Trp53bp2 Slc35f5 BC017643 Cltc Cavin1 Dusp16 Poldip2 Fubp1 Zfp719 Scin Ust Tbc1d31 Mbnl1 Frem2 Sh3pxd2b Slc25a31 Papolb Rad9b Slc2a3 Smc1b Rgs22 Cenpf

Down-regulated or lower (250):
Obox4-ps28, Pramel21, Iqck, Themis, Trmt5, Gm15280, Limch1, Pramel41, Prl8a1, Eif1ad19, Tbc1d23, Prr23a4, Ppp1r8, Rfpl4b, Bud13, Alyreffm14, Prkcq, Usp17la, Msantd5f8, Cdk2ap1, Msantd5f3, Pramel54, Gm5127, Ddit4l, RP24-351P7.8,
Gm7957, Gm12633, Tcstv5a, Tcstv6a, Tdpoz8, Rbm10, Pramel44, H2az2, Gm11544, Rpl6, Eif1ad10, Eif1ad3, Vmn2r-ps114, Gm14401, Extl1, Pramel16, Dux, Mplkipl1, AC140365.1, Nxf7, Ticrr, Pramel18, AF067063, Rbm15, Tmem232,
Klf6, Prex2, Dcdc2c, Pglyrp1, Eif4a3l2, Afap1, Klhl11, Gria4, Tcstv2b, Mb21d2, Tmem132c, Tcl1, Eif1ad14, Gm5053, Gm16478, Pramel17, Eif1ad8, Alyreffm3, Kat7, Gm21542, Wsb1, Gm5890, Usp17le, Gm5612, Gm4862,
Pramel40, Tdpoz3, Gm11543, Obox3-ps1, Zscan4e, Msantd5f7, BC061212, Gm15314, Ttc6, Spopfm1, Thoc5, Serpinb3a, Tmem92, AU015228, Kdm4a, Robo1, AC133103.1, Prame62, Trpc5os, Snrpc, AC168977.1, Zscan4c, Cnot2, Pramel23, Alyreffm16,
Rpp14, Mat2a, Aqr, 1700029F12Rik, Ppil4, Gm5852, Alyreffm4, Usp17lc, Sgms1, Alyreffm17, Lepr, Msantd5f2, Dhtkd1, Obox4-ps31, Gm9519, Brd8, Aldh18a1, Gm4971, Zscan5b, Or1e1c, Ubtfl1, Or4k50, Sorl1, Ctsl, D6Ertd527e,
Gm21033, Tmc5, Trak2, Pramel50, Eif4a3l1, Gm9121, Hexd, GM21293, BC080695, Ighv1-60, Rbmx2, Tnfrsf22, Sp140l1, Zfp352, Gm6176, BC080696, Clp1, Msantd5f6, Fgf7, Gm12844, Zfp69, Tcstv6b, AA623943, Gal3st2, Ccdc117,
GM11237, Gm5542, Slc34a2, Kdm4dl, Gm5699, Gm7104, Alyreffm2, Atf7ip, Ubl5c, Gm21034, Duxf3, Ubl5b, Gm28359, Cript, Pramel24, Pramel39-ps, Obox3-ps5, Obox4-ps27, Gm4567, Tmem72, Dhx33, Lclat1, Zfp809, Cldn34c3, Gm14399,
Obox3, Alyreffm13, Msantd5f10, Slc10a6, Srrm1, Gm10275, Plcl2, Eif1ad7, Glul, Msantd5f9, Pigf, Dnajb9, AI481877, Obox4-ps29, Gm6882, Colgalt2, I0C0044D17Rik, Pramel31, Zscan4f, Zfp599, Gm5891, Abcf2, Gm5946, Eif1ad15, Gm28645,
Pramel19, Tcstv2c, Ube2q2l, Zscan4d, Gm5590, Nat8f2, Prps1, Gm18765, Gm7489, Eif1ad16, Eif1ad18, Tdpoz9-ps1, Gm11546, Cux2, Arg2, Eif1ad6, AC123873.1, Zscan4a, Usp17lb, GM11236, Spopfm3, Nol7, Gm12626, B020004C17Rik, Arsk,
Zfp60, AF067061, Trpc4ap, Zscan4b, Fsaf1, Obox2, Golga2, Tfcp2, Gm10662, Gm4526, Pramel11, C130073F10Rik, Dmrtc1b, Cyp2c53-ps, Slc25a20, Adm2, Obox3-ps2, Gm6264, Gm12625, Tcstv1b, Loxhd1, Spopfm2, Or2t29, Alyreffm15, Upp1

Study: GSE129733
